CPC006 HT29 6H-BRD-K02113016-44.4
Homo sapiens, Enrichr library LINCS L1000 Chem Pert

Set type: genes differentially expressed after treatment with a drug or compound
Resource: https://clue.io/

Up-regulated or higher (8):
AMDHD2, ARHGAP28, CAPZA2, CARMIL1, CCHCR1, CTNNAL1, MYO1F, PROS1

Down-regulated or lower (10):
ATXN1, BDH2, CTNNA1, ARHGAP25, RPN1, CENPE, ADCYAP1, DKFZP434A062, IL27RA, GZMK
